BRD-A45498368_WYE-125132_MCF10A_3_h_0.04_um
Homo sapiens, Harmonizome dataset LINCS L1000 CMAP Signatures of Differentially Expressed Genes for Small Molecules

Set type: small molecule perturbation
Association: gene-small molecule associations by differential expression of gene following small molecule perturbation
Measurement: gene expression by L1000 assay

Increased expression (34):
- SYNM (synemin)
- BNIP3L (BCL2 interacting protein 3 like)
- EGFR (epidermal growth factor receptor)
- MYBPC1 (myosin binding protein C1)
- ITM2A (integral membrane protein 2A)
- LGALS1 (galectin 1)
- PLA2G2A (phospholipase A2 group IIA)
- RBM47 (RNA binding motif protein 47)
- CYTH1 (cytohesin 1)
- IGFBP6 (insulin like growth factor binding protein 6)
- BST2 (bone marrow stromal cell antigen 2)
- ALDH1A3 (aldehyde dehydrogenase 1 family member A3)
- TFPI2 (tissue factor pathway inhibitor 2)
- EFEMP1 (EGF-like fibulin extracellular matrix protein 1)
- RNMT (RNA guanine-7 methyltransferase)
- FLNB (filamin B)
- TXNIP (thioredoxin interacting protein)
- H1-2 (H1.2 linker histone, cluster member)
- CSGALNACT1 (chondroitin sulfate N-acetylgalactosaminyltransferase 1)
- IMPDH2 (inosine monophosphate dehydrogenase 2)
- TCTA (T cell leukemia translocation altered)
- ACKR3 (atypical chemokine receptor 3)
- RGS10 (regulator of G protein signaling 10)
- SPTBN1 (spectrin beta, non-erythrocytic 1)
- DES (desmin)
- NDUFV2 (NADH:ubiquinone oxidoreductase core subunit V2)
- TSC22D3 (TSC22 domain family member 3)
- GRN (granulin precursor)
- CDKN1B (cyclin dependent kinase inhibitor 1B)
- CCN2 (cellular communication network factor 2)
- SYNE2 (spectrin repeat containing nuclear envelope protein 2)
- LIMCH1 (LIM and calponin homology domains 1)
- ABL1 (ABL proto-oncogene 1, non-receptor tyrosine kinase)
- IGFBP3 (insulin like growth factor binding protein 3)

Decreased expression (44):
- 1060P11.3
- BAZ1A (bromodomain adjacent to zinc finger domain 1A)
- BEX4 (brain expressed X-linked 4)
- CDC25A (cell division cycle 25A)
- CDH2 (cadherin 2)
- CDKN2A (cyclin dependent kinase inhibitor 2A)
- CEACAM6 (CEA cell adhesion molecule 6)
- CHORDC1 (cysteine and histidine rich domain containing 1)
- CPB1 (carboxypeptidase B1)
- DACH1 (dachshund family transcription factor 1)
- DCN (decorin)
- EIF5 (eukaryotic translation initiation factor 5)
- EREG (epiregulin)
- GCH1 (GTP cyclohydrolase 1)
- GRIA2 (glutamate ionotropic receptor AMPA type subunit 2)
- HBB (hemoglobin subunit beta)
- HOXB2 (homeobox B2)
- HOXB6 (homeobox B6)
- HSPA1A (heat shock protein family A (Hsp70) member 1A)
- HSPA8 (heat shock protein family A (Hsp70) member 8)
- JMJD6 (jumonji domain containing 6, arginine demethylase and lysine hydroxylase)
- KLF5 (KLF transcription factor 5)
- LEF1 (lymphoid enhancer binding factor 1)
- LOC100505650
- LYST (lysosomal trafficking regulator)
- MEIS1 (Meis homeobox 1)
- MEIS2 (Meis homeobox 2)
- NR2F2 (nuclear receptor subfamily 2 group F member 2)
- OXTR (oxytocin receptor)
- PHLDA1 (pleckstrin homology like domain family A member 1)
- PHLDA2 (pleckstrin homology like domain family A member 2)
- PRAME (PRAME nuclear receptor transcriptional regulator)
- PRPF4 (pre-mRNA splicing tri-snRNP complex factor PRPF4)
- RPP38 (ribonuclease P/MRP subunit p38)
- SCGB2A1 (secretoglobin family 2A member 1)
- SDC4 (syndecan 4)
- SEMA5A (semaphorin 5A)
- SERPINA1 (serpin family A member 1)
- SFN (stratifin)
- SPP1 (secreted phosphoprotein 1)
- SPRY2 (sprouty RTK signaling antagonist 2)
- TMEM158 (transmembrane protein 158)
- WFDC2 (WAP four-disulfide core domain 2)
- YRDC (yrdC N6-threonylcarbamoyltransferase domain containing)
